Organism: Homo sapiens
Source: Harmonizome dataset CMAP Signatures of Differentially Expressed Genes for Small Molecules
Set type: small molecule perturbation
Association: gene-small molecule associations by differential expression of gene following small molecule perturbation
Measurement: gene expression by microarray

Increased expression (98):
ABCB6 ADAM5 ADAMTS5 ADORA3 AIM2 AJAP1 ARHGAP26 ASIC1 ASIC2 C1QB C1QTNF1 C8A CCNP CD200 CD8A CFAP69 CLSTN3 CR1 CRHR2 CTNNA1 CYTH4 DMPK DUSP6 ECE1 EPN1
FOXF1 FUT9 GABBR1 GCNT4 GHRH GJA4 GOLGA6A GPR4 GRAP HAAO ICOS IDI2-AS1 IL11RA IRF8 ITM2C ITPR1 ITPR2 KIF25-AS1 KLF13 KLF6 LILRB3 LIMK1 MAOA MARS1 MDFI
MED25 MGAT5 MLC1 MORN1 MRC2 MYLK OLFM1 ONECUT2 P3H2 PAX8 PCDH1 PCNX1 PGAP3 PML PPFIBP2 PPP2R5B PTX3 PWAR5 RAB36 RARA RGS4 RHBG RUNX1 SAYSD1 SEMA5A
SFTPB SH3BP2 SLC6A3 SLC6A8 SMAD6 SPRY4 STAC STAT2 TAOK2 TBKBP1 TBX10 TLR2 TMPRSS4 TNFRSF25 TNS1 TPP1 TRMT1 URB1 WNT16 ZEB1 ZNF277 ZNF358 ZNF771

Decreased expression (99):
ABCA7, ABCB8, ABL2, AFAP1, AP1S1, APLP1, ASAP1-IT1, B3GNT4, BAX, BHLHE41, BST2, C1orf21, C2CD2, C8ORF60, CBL, CBX8, CENPQ, CEP97, CFAP45, CGA, CHKB, CLCN6, CRYGC, CSF1R, DLK2,
DNAJC28, DYSF, EMSY, ERMAP, ETAA1, ETV6, FAAH, FBXL8, FRS2, GBP2, GNA14, GPR143, GRAMD1C, H1-3, H2AC14, H2BC11, H4C4, HERC5, HHAT, HIRA, IFI27, IFIT1, IFITM1, IL22, IQSEC2,
IRF6, IRF9, JHY, KCNN1, KCNS1, LMNB1, LRRC20, LZTR1, MAP1S, MAP9, MED9, MX2, NLRX1, NOCT, ODF2, PAIP2B, PALS2, PCDHB3, PGPEP1, PRAMEF11, QSER1, RAB3D, RIGI, RNF122, SCD5,
SERPINE2, SIX1, SLC12A9, SLC67A1-AS, SP1, SSPN, STK16, STRA6, TARP, TM6SF1, TMA16, TMEM209, TPK1, TPSG1, TRIM5, TSC22D4, VEZT, VIM, ZFHX2, ZIC3, ZNF10, ZNF37BP, ZNF747, ZNF76

Gene set: pentamidine-4396
